# MLN-0128

Organism: Homo sapiens
Source: Harmonizome dataset LINCS L1000 CMAP Chemical Perturbation Consensus Signatures
Set type: small molecule perturbation
Association: gene-small molecule associations by differential expression of gene following small molecule perturbation
Measurement: gene expression by L1000 assay

Increased expression (3):
IGBP1, LETMD1, NOP53

Decreased expression (2):
ACAT2, ALDOC
